Organism: Mus musculus
Source: Enrichr library Gene Perturbations from GEO
Set type: genes differentially expressed after knockdown, knockout, mutation or overexpression of the named gene
Resource: http://www.ncbi.nlm.nih.gov/geo/

Up-regulated or higher (345):
1110059G10Rik, 1200015M12Rik, 3930401B19Rik, Abhd17b, Acbd5, Acot9, Actb, Actg1, Actr3, Adam9, Adgrg3, AI467606, Aifm1, Aldh9a1, Alox5ap, Anxa1, Ap3s1, App, Arhgdib, Asah1, Atp1b3, Atp5f1b, Atp5pb, Atp6ap2, Atp6v0c,
Atp8b4, B2m, B4galt6, Bach1, Baz1a, BC100530, Bcap29, Bmp2k, Bpnt2, C1qbp, C78339, Calm2, Calr, Capza1, Capza2, Casp1, Cat, Cbfb, Ccne2, Ccng1, Cct2, Cct3, Cct5, Cct6a, Cd164,
Cd24a, Cd47, Cd69, Cdk1, Celf1, Cfl2, Cggbp1, Chchd4, Clic4, Cnep1r1, Cnn2, Cnot6, Cnot7, Coxfa4, Cpa3, Creg1, Cst7, Ctnnb1, Ctsc, Ctsg, Ctsh, Ctsz, Cyba, Cyc1, Cyfip1,
D17H6S56E-5, Ddx1, Ddx39a, Ddx3x, Ddx3y, Ddx5, Degs1, Dek, Dennd11, Dhx15, Dipk1a, Dnajb9, Dnajc7, Dstn, Dynlt3, E430024C06RIK, Ear12, Ect2, Eef1g, Eif2s1, Eif3e, Eif4g2, Elovl5, Emb, Emc2,
Emilin2, Eno1b, Erlin1, Evi5, Exosc9, Fam120a, Fam3c, Fcgr2b, Fcgr3, Fhip2b, Fkbp1a, Fndc3a, Fndc3b, Fth1, Fubp3, Galnt7, Gbp3, Gbp7, Gdi2, Gfi1, Ginm1, Gm10401, Gm13430, Gm19579, Gm2710,
Gm3150, Gm5526, Gm7334, Gm8203, Gmnn, Gng5, Grn, Gstm1, Gsto1, Gxylt1, Gyg1, H2-K1, H2-Q7, H2-T11-ps, Hadhb, Hdc, Hexb, Hhex, Hmga2, Hmgcs1, Hnrnpa0, Hnrnpa2b1, Hnrnpdl, Hnrnpk, Hnrnpll,
Hoxa9, Hp, Hp1bp3, Hprt1, Hsd11b1, Hsp90aa1, Hsp90b1, Hspa5, Hspa9, Hspd1, Idh1, Idh3g, Ifi202b, Ifi30, Ifitm1, Ifitm3, Itgav, Itgb2, Itm2b, Itpripl2, Kat2b, Khdrbs1, Klhl5, Kpna2, Lamp2,
Lamtor3, Lbr, Lcor, Ldhb, Lgals1, Lgals3, LOC100503721, LOC100504949, Lonrf1, Lpgat1, Lrrfip1, Luc7l3, Lxn, Lyz1, Lyz2, Macroh2a1, Magt1, Man2a1, Manf, Map3k5, Mapre2, Mcpt8, Mdh2, Metap2, Mex3c,
Mgst2, Milr1, Mknk2, Mmadhc, Mndal, Mob4, Mgat2, Morf4l1, Morf4l1-ps1, Ms4a2, Mtpn, Myl12a, Myl12b, Mylip, Nab1, Ncf1, Ndufa13, Ndufv2, Nptn, Olr1, P4hb, Paip2, Pbk, Pcnp, Pdcd10,
Pde3b, Pdhb, Pdia3, Pgam1, Pgd, Pgk1, Pgrmc1, Pim1, Pla2g4a, Plin2, Ppib, Ppid, Ppp1cc, Ppp2ca, Ppp4r1, Prdx1, Prdx5, Prg2, Prom1, Psma3, Psma6, Psmc2, Psmc6, Psmd12, Psmd14,
Ptgr1, Ptpn12, Ptprc, Purb, Pxylp1, Pygl, Rab11a, Rab14, Rab38, Rab5a, Rab8b, Rab9, Rad21, Ran, Rbbp7, Rbm7, Rbms1, Rell1, Retreg1, Rnaset2b, Rpl39, Rpn1, Rps6ka3, Rrm2, S100a11,
S100a8, S100a9, Sar1b, Sarnp, Sdcbp, Sec11c, Sec23a, Sec24a, Selenop, Selenos, Sell, Serpinb1a, Serpine2, Sfr1, Sh3bgrl, Shisa5, SIGLEC5, Skp1, Skp2, Gda, Slc39a1, Slc40a1, Smad4, Smc4, Smpdl3a,
Snx5, Spcs3, Srgn, Srsf6, Stt3a, Sypl1, Tab2, Taf9-ps, Tcp1, Tent4b, Tent5a, Tgoln1, Tm9sf2, Tmed5, Tmem123, Tmem165, Tmem176b, Tmem71, Tmsb4x, Tmx1, Tmx4, Tnrc6a, Tpm4, Trap1, Tsg101,
Ttc13, Tuba1a, Twf1, Txnl1, Uba2, Ube2a, Ube2e1, Uqcrc2, Uxs1, Vamp3, Vbp1, Vdac2, Vdac3, Vim, Vps4b, Wtap, Xpc, Ywhah, Zbtb18, Zfp367

Down-regulated or lower (255):
Rps27a, GM3601, Nudc, Ppp1ca, Gm10709, Gm5805, Eif5a, Rpl18a, Hpf1, Bex6, Bccip, Gm9790, Pclaf, Sub1, Rpl34, Gm12508, Rpl8, Ifi209, Rpl27, Lsm5, Snhg8, Phf5a, LOC100048552, Snrpe, Arpc1b,
Rpl36al, Rpl36a, Rpl19, Pebp1, Rpl35a, Rps19, Tomm6, Eef2, 4930519L02Rik, Emg1, Rps23, Rbmxl1, Gas5, Lamtor5, Ndufb11, Vcp, Hnrnpu, Snrpd2, Bhlhb9, Rack1, Ldha, Rps15, Gar1, Sf3b6, Rplp2, Gm10268,
Rpl12, Dusp6, Tes3-ps, Serp1, Hsph1, Set, BC035044, Rpl7, Rpl10a, Fos, Psenen, Anapc13, Pfdn6, Gm12191, Rpl31-ps12, Nnt, Gtf3a, Ndufb10, Rps18-ps6, Ssr3, Rpl14, Rpl21, Oaz1, Birc5, Ftl1,
Atp5mc3, Slirp, Npm3-ps1, Srsf9, Rpl27a, Tfdp1, Ivns1abp, Hnrnpm, Mtmr9, Rplp0, Srsf5, Tceal8, Rpl14-ps1, Hspa8, Irf8, F13a1, Ctbp1, Fau, Ptma, Hnrnpa3, Amd1, Rpl37rt, BC094435, Limd2, Cnbp,
Rpl32, Rpl36, Sod1, Eef1b2, Xlr4b, Atp5pf, Cox7a2l, Rps24, Snrpf, Clk1, Gm5643, Rfc5, Gatd3a, Rps6-ps2, Rps9, Gmfg, LOC100045848, Tceal9, Mrps18c, LOC100503055, Atp5mf, Abracl, Rplp1, Rps10, Hmgn1,
LOC100505062, Sec61g, Bloc1s2, Rpl13a, Rps7, Ndufa1, Rps5, Asnsd1, Eif3f, Snhg6, Rps26, Nap1l1, Gm8225, Srp72, Timm21, Ndufc1, 1110038B12Rik, Rps16-ps2, Smim14, Anp32b, Dmac1, LOC100044627, Pomp, Glrx5, Cd52,
Ngp, Rbm3, Cxcr4, Syce2, Eif1, Rps17, Cdipt, Hmgn2-ps1, Rpl7a, Tma7, Sem1, Rps20, Slpi, Rps27rt, Rps29, Rwdd4a, Hint1, Cox4i1, Lrrc58, Fam107b, Rps15a, Plac8, Tmem14c, Snrpg, Rpl17,
Ly86, Rpl38, Rps27l, Nudcd2, Ndufa8, Rps28, Ugdh, Rpl28, Sec61b, Gm10269, Lamtor1, Rps21, Cox6b1, Impdh2, Ms4a6c, Mapkapk3, Ptp4a2, Snhg1, Slfnlnc, Nap1l4, Gm6788, Ndufa2, Mcts1, Ndufb7, Eif4a2,
Kxd1, Clec4a2, Klf4, Cox7a2, Naa38, Rpl18, Rps14, Rpl22l1, Noazfp, Xist, Polr2g, Saraf, Rps3a1, Eif1b, Dnajc9, H2ac23, Rpl26, Ahcy, H2bc13, Cks1b, Rpl22, Rpl4, Llph, Blmh, Hsp90ab1,
H2ax, LOC630855, Mrpl24, Akr1b1, Selenoh, Fbl, Ndufb3, Naca, Bud31, Park7, Gm13363, Gng10, Poglut2, Vps28, Rps2, Ctss, Nhp2, Malat1, 2700079J08Rik, Rpl37a, Rpl41, Lsm4, Romo1, Pnp2, Oaz1-ps,
Srp9, Ufc1, Rpl13, Hnrnpa1

Set: Dicer1 KO mouse GSE35844 sample 613
Study: GSE35844
